Organism: Homo sapiens
Source: Harmonizome dataset LINCS L1000 CMAP Chemical Perturbation Consensus Signatures
Set type: small molecule perturbation
Association: gene-small molecule associations by differential expression of gene following small molecule perturbation
Measurement: gene expression by L1000 assay

Increased expression (64):
WT1-AS, RPS4Y1, SH3BP5, ELP1, BNC2, MT2A, PLAUR, CCL18, ALDOA, GOLGA2, TNK1, TACC1, CHIT1, ZNF271P, TMEM209, RNF144A, YJU2B, LRIG2, IRGQ, NPR3, SLC4A4, SLC1A3, WT1, SLC13A3, TREM1,
CLEC5A, TRIM21, NR4A2, RIMS2, EPHA3, FOSL2, TAS2R13, RPH3AL, HSD17B10, DOCK4, SSR2, WWC2, GP2, HLA-F-AS1, CELA3A, FSCN1, NAA11, MPP1, SMC5, AQP8, MCOLN1, HTR1F, SERPINI1, PCDH7, TRPM6,
FURIN, POLR3D, EMX2, NPY6RP, ATP10A, CASP2, GMEB1, RPS28, LUC7L2, TMEM147-AS1, DOCK5, ATP6V1B2, TDRD1, MROH7

Decreased expression (77):
- PTK2 (protein tyrosine kinase 2)
- TOPBP1 (DNA topoisomerase II binding protein 1)
- ADH5 (alcohol dehydrogenase 5 (class III), chi polypeptide)
- PAX5 (paired box 5)
- POLH (DNA polymerase eta)
- DUSP3 (dual specificity phosphatase 3)
- SUPV3L1 (Suv3 like RNA helicase)
- HEXA (hexosaminidase subunit alpha)
- CHMP4A (charged multivesicular body protein 4A)
- METRN (meteorin, glial cell differentiation regulator)
- AOC3 (amine oxidase copper containing 3)
- PXDC1 (PX domain containing 1)
- AMZ2 (archaelysin family metallopeptidase 2)
- CAMTA1 (calmodulin binding transcription activator 1)
- ACKR4 (atypical chemokine receptor 4)
- RGS19 (regulator of G protein signaling 19)
- CTAG2 (cancer/testis antigen 2)
- ADIPOQ (adiponectin, C1Q and collagen domain containing)
- LYN (LYN proto-oncogene, Src family tyrosine kinase)
- KCNF1 (potassium voltage-gated channel modifier subfamily F member 1)
- NPEPL1 (aminopeptidase like 1)
- CBFA2T3 (CBFA2/RUNX1 partner transcriptional co-repressor 3)
- AKAP4 (A-kinase anchoring protein 4)
- VWF (von Willebrand factor)
- RAB29 (RAB29, member RAS oncogene family)
- ART4 (ADP-ribosyltransferase 4 (inactive) (Dombrock blood group))
- FHL1 (four and a half LIM domains 1)
- TNKS2 (tankyrase 2)
- FABP4 (fatty acid binding protein 4)
- VPS26A (VPS26 retromer complex component A)
- CLCN1 (chloride voltage-gated channel 1)
- NMT1 (N-myristoyltransferase 1)
- SFRP1 (secreted frizzled related protein 1)
- ZBTB7C (zinc finger and BTB domain containing 7C)
- IL33 (interleukin 33)
- INTS12 (integrator complex subunit 12)
- ZNF34 (zinc finger protein 34)
- PRPF40A (pre-mRNA processing factor 40A)
- MASP1 (MBL associated serine protease 1)
- TOM1L1 (target of myb1 like 1 membrane trafficking protein)
- NTAN1 (N-terminal asparagine amidase)
- TBC1D31 (TBC1 domain family member 31)
- DEFA6 (defensin alpha 6)
- GRN (granulin precursor)
- SYNM (synemin)
- NSDHL (NAD(P) dependent 3-beta-hydroxysteroid dehydrogenase NSDHL)
- MMD (monocyte to macrophage differentiation associated)
- KCMF1 (potassium channel modulatory factor 1)
- ANKMY2 (ankyrin repeat and MYND domain containing 2)
- BAD (BCL2 associated agonist of cell death)
- HPS1 (HPS1 biogenesis of lysosomal organelles complex 3 subunit 1)
- GPR18 (G protein-coupled receptor 18)
- VEGFB (vascular endothelial growth factor B)
- HHAT (hedgehog acyltransferase)
- CD36 (CD36 molecule (CD36 blood group))
- MEOX1 (mesenchyme homeobox 1)
- XIC (X chromosome inactivation center)
- BLNK (B cell linker)
- PTMA (prothymosin alpha)
- RNF4 (ring finger protein 4)
- KCNAB1 (potassium voltage-gated channel subfamily A regulatory beta subunit 1)
- B3GALT4 (beta-1,3-galactosyltransferase 4)
- NGRN (neugrin, neurite outgrowth associated)
- PSMD10 (proteasome 26S subunit, non-ATPase 10)
- RNF43 (ring finger protein 43)
- DKK3 (dickkopf Wnt signaling pathway inhibitor 3)
- FBLN2 (fibulin 2)
- LYL1 (LYL1 basic helix-loop-helix family member)
- COL17A1 (collagen type XVII alpha 1 chain)
- NGFR (nerve growth factor receptor)
- CUL9 (cullin 9)
- CCR6 (C-C motif chemokine receptor 6)
- CCL19 (C-C motif chemokine ligand 19)
- CCND2 (cyclin D2)
- CLTC (clathrin heavy chain)
- METAP1 (methionyl aminopeptidase 1)
- TMEM121 (transmembrane protein 121)

Gene list: BRD-K63145939
